bephenium hydroxynaphthoate-3089
Homo sapiens, Enrichr library Old CMAP

Set type: genes differentially expressed after treatment with a drug or compound
Resource: http://www.broadinstitute.org/cmap/

Up-regulated or higher (100):
- AKAP4 (A-kinase anchoring protein 4)
- ALDH3B1 (aldehyde dehydrogenase 3 family member B1)
- ALS2CL (ALS2 C-terminal like)
- ANGPTL2 (angiopoietin like 2)
- ANKMY1 (ankyrin repeat and MYND domain containing 1)
- APBA1 (amyloid beta precursor protein binding family A member 1)
- ASB1 (ankyrin repeat and SOCS box containing 1)
- ATAT1 (alpha tubulin acetyltransferase 1)
- ATP6V0A2 (ATPase H+ transporting V0 subunit a2)
- ATXN2L (ataxin 2 like)
- B3GALNT1 (beta-1,3-N-acetylgalactosaminyltransferase 1 (Globoside blood group))
- B9D1 (B9 domain containing 1)
- CACNG1 (calcium voltage-gated channel auxiliary subunit gamma 1)
- CEACAM6 (CEA cell adhesion molecule 6)
- CEBPD (CCAAT enhancer binding protein delta)
- CFAP45 (cilia and flagella associated protein 45)
- CHRNB3 (cholinergic receptor nicotinic beta 3 subunit)
- CNTN1 (contactin 1)
- CREBBP (CREB binding lysine acetyltransferase)
- CRHR1 (corticotropin releasing hormone receptor 1)
- CTRL (chymotrypsin like)
- DLC1 (DLC1 Rho GTPase activating protein)
- DUSP1 (dual specificity phosphatase 1)
- EPHA5 (EPH receptor A5)
- EPN2 (epsin 2)
- ERBB2 (erb-b2 receptor tyrosine kinase 2)
- F2RL1 (F2R like trypsin receptor 1)
- FAM149A (family with sequence similarity 149 member A)
- FAM3A (FAM3 metabolism regulating signaling molecule A)
- FAS (Fas cell surface death receptor)
- GATA6 (GATA binding protein 6)
- GHRHR (growth hormone releasing hormone receptor)
- GIT1 (GIT ArfGAP 1)
- GLRB (glycine receptor beta)
- HS3ST1 (heparan sulfate-glucosamine 3-sulfotransferase 1)
- IFITM1 (interferon induced transmembrane protein 1)
- IL1R1 (interleukin 1 receptor type 1)
- INO80B (INO80 complex subunit B)
- KCNIP1 (potassium voltage-gated channel interacting protein 1)
- KCNQ1 (potassium voltage-gated channel subfamily Q member 1)
- KLF4 (KLF transcription factor 4)
- KRT38 (keratin 38)
- KRT8P12 (keratin 8 pseudogene 12)
- LINC00652 (long independently transcribed non-coding RNA 652)
- LLGL1 (LLGL scribble cell polarity complex component 1)
- LPAR3 (lysophosphatidic acid receptor 3)
- LRRC37BP1 (leucine rich repeat containing 37B pseudogene 1)
- LZTS3 (leucine zipper tumor suppressor family member 3)
- MED16 (mediator complex subunit 16)
- MMP1 (matrix metallopeptidase 1)
- MS4A4A (membrane spanning 4-domains A4A)
- MYBPC3 (myosin binding protein C3)
- MYL11 (myosin light chain 11)
- NCKIPSD (NCK interacting protein with SH3 domain)
- NEBL (nebulette)
- NFIB (nuclear factor I B)
- NMT2 (N-myristoyltransferase 2)
- NQO1 (NAD(P)H quinone dehydrogenase 1)
- NTSR1 (neurotensin receptor 1)
- OAS3 (2'-5'-oligoadenylate synthetase 3)
- PDGFRA (platelet derived growth factor receptor alpha)
- PELO (pelota mRNA surveillance and ribosome rescue factor)
- PHAF1 (phagophore assembly factor 1)
- PIK3R2 (phosphoinositide-3-kinase regulatory subunit 2)
- PLA2G7 (phospholipase A2 group VII)
- PLEKHF1 (pleckstrin homology and FYVE domain containing 1)
- PON3 (paraoxonase 3)
- PPFIBP1 (PPFIB scaffold protein 1)
- PPIL2 (peptidylprolyl isomerase like 2)
- PRSS8 (serine protease 8)
- PRY (PTPN13 like Y-linked)
- RAB33A (RAB33A, member RAS oncogene family)
- RASAL2 (RAS protein activator like 2)
- RGS5 (regulator of G protein signaling 5)
- RPL23AP7 (ribosomal protein L23a pseudogene 7)
- SBNO2 (strawberry notch homolog 2)
- SCN5A (sodium voltage-gated channel alpha subunit 5)
- SEL1L (SEL1L adaptor subunit of SYVN1 ubiquitin ligase)
- SEMA3C (semaphorin 3C)
- SIT1 (signaling threshold regulating transmembrane adaptor 1)
- SLAMF8 (SLAM family member 8)
- SNX1 (sorting nexin 1)
- SSTR5 (somatostatin receptor 5)
- ST14 (ST14 transmembrane serine protease matriptase)
- ST6GAL1 (ST6 beta-galactoside alpha-2,6-sialyltransferase 1)
- SULT1A2 (sulfotransferase family 1A member 2)
- SUN1 (Sad1 and UNC84 domain containing 1)
- SYTL2 (synaptotagmin like 2)
- TBC1D9 (TBC1 domain family member 9)
- TBX1 (T-box transcription factor 1)
- TMSB15A (thymosin beta 15A)
- TP53I11 (tumor protein p53 inducible protein 11)
- TP63 (tumor protein p63)
- TRAF4 (TNF receptor associated factor 4)
- TRD (T cell receptor delta locus)
- UMPS (uridine monophosphate synthetase)
- VAMP5 (vesicle associated membrane protein 5)
- ZNF276 (zinc finger protein 276)
- ZSCAN32 (zinc finger and SCAN domain containing 32)
- ZZEF1 (zinc finger ZZ-type and EF-hand domain containing 1)

Down-regulated or lower (100):
- CHML (CHM like Rab escort protein)
- ZNF696 (zinc finger protein 696)
- MS4A6A (membrane spanning 4-domains A6A)
- LINC01963 (long independently transcribed non-coding RNA 1963)
- SEMA3G (semaphorin 3G)
- LOC100291860
- PERP (p53 apoptosis effector related to PMP22)
- POLM (DNA polymerase mu)
- LY6E (lymphocyte antigen 6 family member E)
- ADGRE2 (adhesion G protein-coupled receptor E2)
- GTF2A1 (general transcription factor IIA subunit 1)
- EPHB6 (EPH receptor B6)
- ASCC1 (activating signal cointegrator 1 complex subunit 1)
- SLC8B1 (solute carrier family 8 member B1)
- COMMD10 (COMM domain containing 10)
- ACP3 (acid phosphatase 3)
- ARL15 (ARF like GTPase 15)
- GABRA4 (gamma-aminobutyric acid type A receptor subunit alpha4)
- HIRA (histone cell cycle regulator)
- RHBDF2 (rhomboid 5 homolog 2)
- KLF1 (KLF transcription factor 1)
- ZNHIT2 (zinc finger HIT-type containing 2)
- CDK5RAP1 (CDK5RAP1 mitochondrial tRNA methylthiotransferase)
- AP5S1 (adaptor related protein complex 5 subunit sigma 1)
- LOC100286937
- FGF9 (fibroblast growth factor 9)
- PELP1 (proline, glutamate and leucine rich protein 1)
- NPM3 (nucleophosmin/nucleoplasmin 3)
- PARG (poly(ADP-ribose) glycohydrolase)
- FCGR1A (Fc gamma receptor Ia)
- MBD5 (methyl-CpG binding domain protein 5)
- SLC25A10 (solute carrier family 25 member 10)
- STX1A (syntaxin 1A)
- RNF121 (ring finger protein 121)
- C14orf93 (chromosome 14 open reading frame 93)
- PGAP4 (post-GPI attachment to proteins GalNAc transferase 4)
- KLF3 (KLF transcription factor 3)
- DZANK1 (double zinc ribbon and ankyrin repeat domains 1)
- GABPA (GA binding protein transcription factor subunit alpha)
- SPON2 (spondin 2)
- DNAL4 (dynein axonemal light chain 4)
- MBTPS2 (membrane bound transcription factor peptidase, site 2)
- KDM5C (lysine demethylase 5C)
- KCNS1 (potassium voltage-gated channel modifier subfamily S member 1)
- TUBA3C (tubulin alpha 3c)
- COLQ (collagen like tail subunit of asymmetric acetylcholinesterase)
- SPINT1 (serine peptidase inhibitor, Kunitz type 1)
- TICAM1 (TIR domain containing adaptor molecule 1)
- ASPSCR1 (ASPSCR1 tether for SLC2A4, UBX domain containing)
- TRAF1 (TNF receptor associated factor 1)
- IGLL3P (immunoglobulin lambda like polypeptide 3, pseudogene)
- CHRNA5 (cholinergic receptor nicotinic alpha 5 subunit)
- VILL (villin like)
- NAA80 (N-alpha-acetyltransferase 80, NatH catalytic subunit)
- GALNS (galactosamine (N-acetyl)-6-sulfatase)
- TMEM134 (transmembrane protein 134)
- PPP1R3C (protein phosphatase 1 regulatory subunit 3C)
- STAG3L4 (STAG3 cohesin complex component like 4 (pseudogene))
- DHRS3 (dehydrogenase/reductase 3)
- TFAP4 (transcription factor AP-4)
- ST7L (suppression of tumorigenicity 7 like)
- NINJ2 (ninjurin 2)
- SP140 (SP140 nuclear body protein)
- LOC730101 (uncharacterized LOC730101)
- SLC12A9 (solute carrier family 12 member 9)
- ECI2 (enoyl-CoA delta isomerase 2)
- IMPDH1 (inosine monophosphate dehydrogenase 1)
- RTL8A (retrotransposon Gag like 8A)
- A2M (alpha-2-macroglobulin)
- ZHX2 (zinc fingers and homeoboxes 2)
- PMFBP1 (polyamine modulated factor 1 binding protein 1)
- THBS4 (thrombospondin 4)
- NOL10 (nucleolar protein 10)
- HNRNPA3P1 (heterogeneous nuclear ribonucleoprotein A3 pseudogene 1)
- USB1 (U6 snRNA biogenesis phosphodiesterase 1)
- PRAF2 (PRA1 domain family member 2)
- COL9A2 (collagen type IX alpha 2 chain)
- SERTAD3 (SERTA domain containing 3)
- SIDT1 (SID1 transmembrane family member 1)
- DVL1 (dishevelled segment polarity protein 1)
- PIK3IP1 (phosphoinositide-3-kinase interacting protein 1)
- ZNF428 (zinc finger protein 428)
- NUPR1 (nuclear protein 1, transcriptional regulator)
- GNA13 (G protein subunit alpha 13)
- PMP22 (peripheral myelin protein 22)
- RTL10 (retrotransposon Gag like 10)
- ITGA2 (integrin subunit alpha 2)
- CD82 (CD82 molecule)
- PARP11 (poly(ADP-ribose) polymerase family member 11)
- TEDC2 (tubulin epsilon and delta complex 2)
- SIL1 (SIL1 nucleotide exchange factor)
- GABRB2 (gamma-aminobutyric acid type A receptor subunit beta2)
- SIGIRR (single Ig and TIR domain containing)
- GPR132 (G protein-coupled receptor 132)
- SEMA4D (semaphorin 4D)
- PTGES2 (prostaglandin E synthase 2)
- LOC100287025
- GPR3 (G protein-coupled receptor 3)
- ALPK1 (alpha kinase 1)
- TIGD6 (tigger transposable element derived 6)
